Gene set: CRCGN011_HEPG2_24H:E09
Species: Homo sapiens
Database: Harmonizome dataset Carcinogenome Chemical Perturbation Carcinogenicity Signatures
Description: dibutyltin diacetate 10.1 um perturbation at 24 h in HEPG2 (Carcinogenome)
Set type: small molecule perturbation
Association: gene-small molecule perturbation associations by differential expression of gene following small molecule perturbation
Measurement: gene expression by L1000 assay

Increased expression (62):
HMOX1, RPL39L, UBQLN2, ST3GAL5, E2F2, GFOD1, DYNLT3, CSK, ADRB2, P4HTM, NMU, HEBP1, PIH1D1, CHN1, GARRE1, SDHB, TRAM2, MBD5, SLC34A2, SSBP2, HSPA1A, TREM1, LAMP3, GSTZ1, RAB31,
CYP4B1, NR3C1, H2BC12, OAZ2, SPAG16, CASP10, EPHA3, CBR1, CEBPA, EMC3, NFE2, CH25H, HPN, LTA4H, TPGS2, SMARCA1, IFT57, UNC13B, PPL, ARMCX2, ANOS1, ATP6AP1, TCF12, UCP2, GPATCH8,
TUSC3, EMP2, STX4, THAP10, JHY, OR51E2, PGPEP1, ABHD4, VEGFD, ANKRD10, TDRD1, LY6G5C

Decreased expression (51):
LDHD, PCNA, SLC35F2, DNM1L, TLCD3A, IARS2, SLC7A5, PSMB10, INPP1, SUPV3L1, NRIP1, IER3, NPDC1, DUSP6, MAP4K4, DERA, TCFL5, CSNK1E, SERPINE1, LSM5, GPR137B, GNA11, LIF, CDKN2A, EPS8L3,
ACOT9, TRPM2, ATP8B4, DSCC1, GCNT3, EGR1, RBM15B, TSPOAP1, TUBB6, MUC5B, TBC1D31, GBA1, PYCR1, LGALS4, TNFRSF25, HEATR1, CNN1, KIF14, SQOR, TSPAN4, THBS4, CHEK1, MAPK12, MUC13, MTMR11,
CAB39
